# nabumetone-5428

Organism: Homo sapiens
Source: Harmonizome dataset CMAP Signatures of Differentially Expressed Genes for Small Molecules
Set type: small molecule perturbation
Association: gene-small molecule associations by differential expression of gene following small molecule perturbation
Measurement: gene expression by microarray

Increased expression (99):
- PTPN11 (protein tyrosine phosphatase non-receptor type 11)
- FBN1 (fibrillin 1)
- NACA2 (nascent polypeptide associated complex subunit alpha 2)
- GK3 (glycerol kinase 3)
- TUBB2B (tubulin beta 2B class IIb)
- RUNX1 (RUNX family transcription factor 1)
- N4BP2L2-IT2 (N4BPL2 intronic transcript 2)
- DCBLD2 (discoidin, CUB and LCCL domain containing 2)
- GSTT4 (glutathione S-transferase theta 4)
- RRBP1 (ribosome binding protein 1)
- CHRNA6 (cholinergic receptor nicotinic alpha 6 subunit)
- TLR5 (toll like receptor 5)
- DNAI2 (dynein axonemal intermediate chain 2)
- MAGEA5P (MAGE family member A5, pseudogene)
- DTX2 (deltex E3 ubiquitin ligase 2)
- ZHX3 (zinc fingers and homeoboxes 3)
- AAK1 (AP2 associated kinase 1)
- HOXA9 (homeobox A9)
- ZNF821 (zinc finger protein 821)
- PVT1 (Pvt1 oncogene)
- POFUT1 (protein O-fucosyltransferase 1)
- GSTM5 (glutathione S-transferase mu 5)
- TTLL5 (tubulin tyrosine ligase like 5)
- MXD1 (MAX dimerization protein 1)
- ITPK1 (inositol-tetrakisphosphate 1-kinase)
- PYHIN1 (pyrin and HIN domain family member 1)
- NF1 (neurofibromin 1)
- SPTLC3 (serine palmitoyltransferase long chain base subunit 3)
- MIP (major intrinsic protein of lens fiber)
- ADGRG1 (adhesion G protein-coupled receptor G1)
- GRIP2 (glutamate receptor interacting protein 2)
- MERTK (MER proto-oncogene, tyrosine kinase)
- SIRT5 (sirtuin 5)
- ZBTB22 (zinc finger and BTB domain containing 22)
- SLCO1C1 (solute carrier organic anion transporter family member 1C1)
- PGAM2 (phosphoglycerate mutase 2)
- TNP2 (transition protein 2)
- PURG (purine rich element binding protein G)
- SSX3 (SSX family member 3)
- SLC22A14 (solute carrier family 22 member 14)
- PPP2R2B (protein phosphatase 2 regulatory subunit Bbeta)
- HOXD1 (homeobox D1)
- DUSP13B (dual specificity phosphatase 13B)
- AQP3 (aquaporin 3 (Gill blood group))
- ADRA1D (adrenoceptor alpha 1D)
- TLX3 (T cell leukemia homeobox 3)
- BUB1 (BUB1 mitotic checkpoint serine/threonine kinase)
- MST1 (macrophage stimulating 1)
- KDM8 (lysine demethylase 8 (putative))
- TAPBP (TAP binding protein)
- HLA-DRB4 (major histocompatibility complex, class II, DR beta 4)
- GNA14 (G protein subunit alpha 14)
- ADD2 (adducin 2)
- PPARG (peroxisome proliferator activated receptor gamma)
- SH2D3A (SH2 domain containing 3A)
- ARC (activity regulated cytoskeleton associated protein)
- ICOSLG (inducible T cell costimulator ligand)
- VCAN (versican)
- UROD (uroporphyrinogen decarboxylase)
- CASP10 (caspase 10)
- CHRNA10 (cholinergic receptor nicotinic alpha 10 subunit)
- MOBP (myelin associated oligodendrocyte basic protein)
- CD8B (CD8 subunit beta)
- SPTAN1 (spectrin alpha, non-erythrocytic 1)
- SLC16A3 (solute carrier family 16 member 3)
- CAMK2B (calcium/calmodulin dependent protein kinase II beta)
- EPB41L4B (erythrocyte membrane protein band 4.1 like 4B)
- SPRR1B (small proline rich protein 1B)
- NHERF2 (NHERF family PDZ scaffold protein 2)
- PRKCQ (protein kinase C theta)
- COLGALT2 (collagen beta(1-O)galactosyltransferase 2)
- EPHA1 (EPH receptor A1)
- FEZ1 (fasciculation and elongation protein zeta 1)
- PGLYRP4 (peptidoglycan recognition protein 4)
- ERO1B (endoplasmic reticulum oxidoreductase 1 beta)
- NCOR2 (nuclear receptor corepressor 2)
- OR10C1 (olfactory receptor family 10 subfamily C member 1)
- SLC4A4 (solute carrier family 4 member 4)
- BAIAP3 (BAI1 associated protein 3)
- AKT2 (AKT serine/threonine kinase 2)
- BMP8A (bone morphogenetic protein 8a)
- CCL27 (C-C motif chemokine ligand 27)
- ERP44 (endoplasmic reticulum protein 44)
- TSC22D2 (TSC22 domain family member 2)
- MRPS12 (mitochondrial ribosomal protein S12)
- DOCK9 (dedicator of cytokinesis 9)
- PRAMEF11 (PRAME family member 11)
- ZNF423 (zinc finger protein 423)
- MED16 (mediator complex subunit 16)
- SMAD4 (SMAD family member 4)
- MPO (myeloperoxidase)
- OMG (oligodendrocyte myelin glycoprotein)
- CAMK1 (calcium/calmodulin dependent protein kinase I)
- NAV2 (neuron navigator 2)
- SMG7-AS1 (SMG7 antisense RNA 1)
- CACNA1H (calcium voltage-gated channel subunit alpha1 H)
- UTRN (utrophin)
- GPC3 (glypican 3)
- CD70 (CD70 molecule)

Decreased expression (99):
- A2M (alpha-2-macroglobulin)
- ABHD17B (abhydrolase domain containing 17B, depalmitoylase)
- ACAD10 (acyl-CoA dehydrogenase family member 10)
- ACSL4 (acyl-CoA synthetase long chain family member 4)
- ACTG2 (actin gamma 2, smooth muscle)
- ACTL8 (actin like 8)
- AHDC1 (AT-hook DNA binding motif containing 1)
- ALKBH4 (alkB homolog 4, lysine demethylase)
- APOLD1 (apolipoprotein L domain containing 1)
- ARHGEF16 (Rho guanine nucleotide exchange factor 16)
- ARHGEF17 (Rho guanine nucleotide exchange factor 17)
- ARRB1 (arrestin beta 1)
- BICRA (BRD4 interacting chromatin remodeling complex associated protein)
- C10orf95 (chromosome 10 open reading frame 95)
- C19orf73 (chromosome 19 open reading frame 73)
- C1orf159 (chromosome 1 open reading frame 159)
- CCDC9 (coiled-coil domain containing 9)
- CES3 (carboxylesterase 3)
- CYP1A1 (cytochrome P450 family 1 subfamily A member 1)
- DGAT1 (diacylglycerol O-acyltransferase 1)
- DGCR11 (DiGeorge syndrome critical region gene 11)
- EMID1 (EMI domain containing 1)
- ENTREP1 (endosomal transmembrane epsin interactor 1)
- EXO5 (exonuclease 5)
- FAM222B (family with sequence similarity 222 member B)
- FLJ22184
- GAMT (guanidinoacetate N-methyltransferase)
- GLRA1 (glycine receptor alpha 1)
- GPR27 (G protein-coupled receptor 27)
- GPRASP1 (G protein-coupled receptor associated sorting protein 1)
- GRAMD4 (GRAM domain containing 4)
- GRB7 (growth factor receptor bound protein 7)
- H1-5 (H1.5 linker histone, cluster member)
- H4C4 (H4 clustered histone 4)
- HERC5 (HECT and RLD domain containing E3 ubiquitin protein ligase 5)
- HIRA (histone cell cycle regulator)
- HLA-DMA (major histocompatibility complex, class II, DM alpha)
- HPS6 (HPS6 biogenesis of lysosomal organelles complex 2 subunit 3)
- IFI6 (interferon alpha inducible protein 6)
- IRF2BP1 (interferon regulatory factor 2 binding protein 1)
- KLF2 (KLF transcription factor 2)
- KLHL28 (kelch like family member 28)
- KPNA5 (karyopherin subunit alpha 5)
- LIN7A (lin-7 cell polarity scaffold A)
- LOC100286895 (cell division cycle 27 homolog pseudogene)
- LSM14B (LSM family member 14B)
- MACF1 (microtubule actin crosslinking factor 1)
- MAGOH2P (mago homolog 2, pseudogene)
- MBNL3 (muscleblind like splicing regulator 3)
- MDM4 (MDM4 regulator of p53)
- MICOS10P1 (MICOS10 pseudogene 1)
- NCALD (neurocalcin delta)
- NFE2L3 (NFE2 like bZIP transcription factor 3)
- NFKBIE (NFKB inhibitor epsilon)
- NOCT (nocturnin)
- NOD1 (nucleotide binding oligomerization domain containing 1)
- OGFRL1 (opioid growth factor receptor like 1)
- OR7E156P (olfactory receptor family 7 subfamily E member 156 pseudogene)
- PCDHB3 (protocadherin beta 3)
- PDE12 (phosphodiesterase 12)
- PODNL1 (podocan like 1)
- POLL (DNA polymerase lambda)
- PRR4 (proline rich 4)
- PSG4 (pregnancy specific beta-1-glycoprotein 4)
- RALGPS2 (Ral GEF with PH domain and SH3 binding motif 2)
- RFXAP (regulatory factor X associated protein)
- RNF122 (ring finger protein 122)
- RNF126P1 (ring finger protein 126 pseudogene 1)
- RUSC2 (RUN and SH3 domain containing 2)
- S100A9 (S100 calcium binding protein A9)
- SENP7 (SUMO specific peptidase 7)
- SIGLEC15 (sialic acid binding Ig like lectin 15)
- SLC3A1 (solute carrier family 3 member 1)
- SLC44A1 (solute carrier family 44 member 1)
- STBD1 (starch binding domain 1)
- STEAP4 (STEAP4 metalloreductase)
- SUZ12P1 (SUZ12 pseudogene 1)
- SYBU (syntabulin)
- TAB1 (TGF-beta activated kinase 1 (MAP3K7) binding protein 1)
- TAGLN (transgelin)
- THRAP3 (thyroid hormone receptor associated protein 3)
- TLN1 (talin 1)
- TMEM121 (transmembrane protein 121)
- TMEM62 (transmembrane protein 62)
- TNFRSF14 (TNF receptor superfamily member 14)
- TPRA1 (transmembrane protein adipocyte associated 1)
- TTBK2 (tau tubulin kinase 2)
- TTC33 (tetratricopeptide repeat domain 33)
- TUBGCP5 (tubulin gamma complex component 5)
- UNC119 (unc-119 lipid binding chaperone)
- WDR19 (WD repeat domain 19)
- WDR76 (WD repeat domain 76)
- ZNF10 (zinc finger protein 10)
- ZNF16 (zinc finger protein 16)
- ZNF606 (zinc finger protein 606)
- ZNF665 (zinc finger protein 665)
- ZNF767P (zinc finger family member 767, pseudogene)
- ZNF816 (zinc finger protein 816)
- ZNF862 (zinc finger protein 862)
